# CRCGN014_HEPG2_3H:E22

Organism: Homo sapiens
Source: Harmonizome dataset Carcinogenome Chemical Perturbation Carcinogenicity Signatures
Set type: small molecule perturbation
Association: gene-small molecule perturbation associations by differential expression of gene following small molecule perturbation
Measurement: gene expression by L1000 assay

1,2-dichlorobenzene 40.4 um perturbation at 3 h in HEPG2 (Carcinogenome)

Increased expression (29):
- MAP7 (microtubule associated protein 7)
- PPARG (peroxisome proliferator activated receptor gamma)
- MAMLD1 (mastermind like domain containing 1)
- NOTCH1 (notch receptor 1)
- GPER1 (G protein-coupled estrogen receptor 1)
- AMDHD2 (amidohydrolase domain containing 2)
- TIPARP (TCDD inducible poly(ADP-ribose) polymerase)
- IKZF1 (IKAROS family zinc finger 1)
- PPP1R13B (protein phosphatase 1 regulatory subunit 13B)
- UBQLN2 (ubiquilin 2)
- NUDT9 (nudix hydrolase 9)
- MLLT11 (MLLT11 transcription factor 7 cofactor)
- TIAM1 (TIAM Rac1 associated GEF 1)
- DYNLT3 (dynein light chain Tctex-type 3)
- CYCS (cytochrome c, somatic)
- NOSIP (nitric oxide synthase interacting protein)
- TIMM17B (translocase of inner mitochondrial membrane 17B)
- LOC122526780 (uncharacterized LOC122526780)
- TNIP1 (TNFAIP3 interacting protein 1)
- CHN1 (chimerin 1)
- IKBKE (inhibitor of nuclear factor kappa B kinase subunit epsilon)
- IGSF6 (immunoglobulin superfamily member 6)
- ZEB2 (zinc finger E-box binding homeobox 2)
- MTM1 (myotubularin 1)
- ENTREP2 (endosomal transmembrane epsin interactor 2)
- KLHDC8A (kelch domain containing 8A)
- MOCS2 (molybdenum cofactor synthesis 2)
- TXNL4B (thioredoxin like 4B)
- LIPC (lipase C, hepatic type)

Decreased expression (24):
ZNF586, TLCD3A, PPP2R3C, HAT1, SUPV3L1, SLC35F2, DNM1L, ITGB1BP1, WASHC4, CD320, BPHL, OXA1L, EMILIN1, MAPK13, GDF15, HIF1A, TBC1D17, PROS1, ZNF134, GFRA3, COL5A1, BCL9, PTGS2, PTK7
